Gene list: Phenotypic States Leptomeningeal Metastasis GSE137020 1
Species: Homo sapiens
Database: Enrichr library RNAseq Automatic GEO Signatures Human
Study: GSE137020
Set type: genes differentially expressed between conditions of a GEO RNA-seq study

Up-regulated or higher (250):
RBAK AOC3 RP1-179N16.3 TUT7 DNAJC13 TAS2R4 VIM UPK3BL1 CNTN1 PPP1R9A ELFN2 PRKXP1 DSTYK ZNF780A PLEKHH2 NOMO3 CH17-296N19.1 ABHD17C KCTD18 BORA SNTB2 RP11-326A19.5 SYNJ2 SLK EEIG2
ELL2 UBR2 AFF3 WASH5P DSC2 LASP1NB CIMIP2B LRRC37A ASPM KDM5B SPDYA USP47 TCF23 MAP3K5 KLF7 H2BC6 GEN1 NUDT4 RP4-734P14.4 FGF21 KIF18A ALG1L6P KIF20A SS18 BRAF
HAPSTR1 TENT5C GPSM2 GUCY1A1 RANBP2 IGSF10 PDK4 SCARF1 TUBA3D OGA HAS3 ZACN ANKRD50 ZNF148 ITPR1 CDRT4 KIF1B OR2C3 RP5-1022E24.6 ATP11B GRAMD4 SFMBT2 DYSF NCBP3 LHFPL5
ATP2B4 DNMBP TMEM81 LONRF2 FKBP9P1 MGA IFT172 MTND5P11 MIER3 RFX7 FLRT3 ALPK1 SLC9A2 LHX1 CCSAP RP11-288H12.3 UPK3A ZNF235 RGS17 CSNK1G1 TVP23B AP000769.1 ERCC5 DUSP16 RSF1
ARHGAP42P4 ZNF292 CHD1 CTAGE15 ARFGEF3 RP5-1021I20.4 KIF16B WASH2P PAN3 SORT1 CEP250 RP11-603J24.9 JAG1 MRTFB SH3BP5 VWF LTBP1 CTAGE4 RLF KCTD2 KIF14 SMIM11 THUMPD2 CEP70 ALOX12
ESR2 UBR5 NPR3 CASK MTCO2P12 FZD3 MT-ND3 ZNF644 POFUT4 B3GAT2 AHNAK USP24 PRRG3 RP11-673C5.1 ZNF23 CENPE DNASE1L2 RIMBP3 LHX9 CSRNP2 AC026248.1 CTC-448F2.6 EFCAB12 RASA1 ITPKB
RAPGEF6 ANKRD10 RP11-20I20.1 CXCR5 E2F3 CYP27C1 DSP CLIC2 SPATA12 LYZ PKIB SLC25A53 TRIP12 TIAM1 ERCC4 LAG3 MAGI3 MED13 PSD3 BIRC6 FRK ZBTB43 NLRP12 RGPD5 DDI2
SLC16A10 SLC10A5 GRAMD1B SLC4A8 MDN1 HOXB5 CRYBG3 SLC35A3 TET3 MMP9 TNIK AGAP10P IGSF5 RGMB CH17-64J14.4 HOXA2 SRRM4 FAM168B RP11-822E23.6 RP11-44F14.1 KIF20B TANC2 MTMR3 ARHGAP19 GAB3
GOLGA6L4 MINDY2 NPHP3-ACAD11 XXBAC-BPG246D15.9 NBPF20 NCOA3 AASDH PYGM CNTRL SOCS7 PDXP RP1-34B20.21 BCL2L15 IGIP CD2AP ADGRG3 DRC7 ZNF890P PLGLB2 UGT1A5 DYNLT2 FSD1L CHD9 DNAH11 SMG1P3
CFHR1 RPL21P119 SPINK5 KDM3A S1PR3 PAPLN AQP7 SLC5A3 PDZD8 CENPF ZNF618 ABCA1 TM4SF19-DYNLT2B HEY1 HECTD1 DUXAP9 CIT PFDN4 TCN1 EIF4EP2 KIF26B CTD-3214H19.4 CEMIP RP11-219A15.1 RPL21P75

Down-regulated or lower (250):
RP11-574F21.3, FXYD5, LMO1, FYN, LRRC75A, ATP8B2, MRI1, SP2, UPK3B, FAM89A, LCN2, MYL12B, KBTBD11-OT1, COXFA4L3, LY6E, LGALS9C, MAP6D1, EXO1, PIWIL4, KHDRBS3, DKK1, ZFP57, CEP76, DDO, CDA,
MRAS, PLAU, VSIR, GPR176, RUSC2, RP11-140L24.4, HSD3B1, CDCA4, GLYCTK, UBE2L6, PEA15, NXN, TBC1D2, CTC-429P9.4, SUSD2, IL36RN, AC008522.1, ZBED2, CKMT1A, C1QTNF1, MRGPRF, ADAMTSL4, DBNL, FAM86B2, HEG1,
NHLRC1, SH2D1B, TGM1, AC004057.1, AMOTL2, SLC43A3, G0S2, ARHGEF40, CXCL3, SLC16A13, TFPI2, NFKB2, C1R, RELB, CDH2, CXCL8, HSD11B2, ACTBL2, DADB-127H9.10, CSF1, ADGRB2, CISD3, MICB, KRT7, TGM2,
TGIF2-RAB5IF, TMEM265, EIF5AL1, APOL1, CLDN1, ICAM1, TMEM177, TPRA1, MAFF, RP11-719K4.3, LSP1, RP11-134F2.8, SLC30A2, CNTNAP1, OASL, UPK2, AC254944.1, CTD-2021K4.1, H2AC19, OLR1, CATIP, OVOL2, PLAAT4, RP11-234B24.6, SRP9P1,
PDZK1IP1, GPR137, SDHAF2, CCL20, MYC, KCNA7, NLRP10, IL32, ID3, CCNE2, TAPBP, LTB, RP11-345J4.3, F8A3, OTUD1, TRIM29, NFIX, CTAGE6, DIO3, MAB21L4, TSPAN2, TAPBPL, TMEM171, EIF3FP3, IL17C,
CPNE5, RAB43P1, RP3-382I10.7, C6orf132, AL513122.1, EFHD1, ITGB2, MAP3K14, KIF26A, PDCD1LG2, FAM221B, IFIT1, SEMA3B, LY75-CD302, NOG, GBP1, GOLT1A, AC007325.2, CERKL, NDUFV2, PDLIM1, DDX47, AC005943.2, TGFB1, SLC4A1,
CFAP300, MOB3B, SLC29A2, CHRNB1, L1CAM, LTA, CDC45, IL1B, TICAM2, ANXA8L1, NFKBIA, MGAM, HLA-J, PHC1P1, RP4-663N10.2, CCND3, DOK7, OVCA2, RP11-989E6.13, AC011513.3, LRRC26, FADS1, CFB, IRF1, NXT1,
IL23A, FGD3, ZRSR2P1, TYMS, CRYBG2, IKBKE, PRR5-ARHGAP8, SHFL, IL6, TNF, RPL15P3, TCEAL9, NEURL1, AC002398.9, TIGD5, PSMB9, SERPINE1, MGLL, BCL2L1, CXCL2, MIEF2, PPT1, STOM, AC241585.1, ALG3,
INSIG1, PRH1-PRR4, TMEM106C, APOBEC3B, SUN3, PNKD, KLK10, PAPSS2, IFIT3, TMEM52B, C1S, FSTL3, DAQB-143M3.10, ASS1, CDH5, DAMA-236L13.20, DUSP14, NUAK2, MANEAL, UNG, SMIM11B, RABGGTA, DHDH, FKBP1B, TMEM191B,
ADRB2, GATM, MAG, PSG5, WNT10A, TMEM132A, CCL5, SLC2A6, RP11-343C2.9, TINAGL1, GLTPD2, PCDHGB1, TNIP1, RAB20, CXCL1, CLIC3, CHRAC1, IFITM2, ERICH5, FADS3, SMPD2, MSMO1, TNFAIP2, LYNX1, RP13-1032I1.10
